GSE156774 WholeBodyKO-Plr-KO-Beta Mm Islet
Homo sapiens, Enrichr library Diabetes Perturbations GEO 2022

Study: GSE156774
Set type: genes differentially expressed in disease samples or models against controls
Resource: https://appyters.maayanlab.cloud/#/Gene_Expression_T2D_Signatures

Down-regulated or lower (151):
ADAMTS13, ADCY2, ADRA2C, AHSG, ANO3, APOA1, APOC2, AQP1, AREG, ARL9, ARPP21, ARR3, ASCL2, ASGR1, BCAN, BCAT1, BEND5, BTN1A1, C1QL1, C1QTNF3, CALN1, CCDC146, CCER2, CCL2, CD4,
CDH19, CDKN1A, CEACAM20, CHRDL1, CLDN5, CNKSR2, COL23A1, COL2A1, CPA3, CRIPTO, CRTAC1, CXCR5, CYP11B1, CYP17A1, CYP26B1, DCC, DCHS2, DCLK3, DIO2, DKK3, DLX1, DLX2, DMBX1, DSCAML1, DUSP2,
EDA2R, EDAR, ELFN1, ESR1, FAM107A, FGG, FHL5, GABRR1, GDNF, GDPD2, GLIPR2, GLYATL3, GOT1L1, GPR149, GPR22, GPR88, GRIA4, HCRTR2, HMX2, HOXA2, HOXB8, HSPB7, HTR4, HTR5A, IGF2BP1,
IL21, IRX5, ITIH3, IZUMO1R, JCHAIN, KCNA1, KCNC4, KCNK9, LHFPL1, LHX4, LMOD3, LRG1, LY6K, MCEMP1, MS4A10, MS4A4A, MYBPC1, MYH6, NOS1, NPTX2, NRG3, NWD2, NXNL2, NYAP2, OBSCN,
P2RX2, PCDH11X, PHLDA3, PHOX2B, PIWIL2, PKHD1L1, PLCD3, PNMA3, PTGER2, PTPN5, PTPRQ, RAPSN, RELN, RPL10L, RPL39L, RSPO2, RTP1, RYR2, S100A7A, S100A8, S100A9, SACK1A, SKOR1, SLC12A3, SLC27A6,
SLC45A1, SLC5A7, SLC5A8, SLC9C1, SOX2, SPATA20, SPATA32, SPO11, SPRR1A, STMN4, TAAR2, TCFL5, TECTA, TMEM132E, TMEM252, TNNI1, TREML2, TRIM50, TUB, VRTN, WNT10A, WNT16, WNT9B, XKR9, ZNRF4,
ZXDA
